Set: LJP005 HT29 24H-PD-0325901-1.11
Species: Homo sapiens
Database: Enrichr library LINCS L1000 Chem Pert
Set type: genes differentially expressed after treatment with a drug or compound
Resource: https://clue.io/

Up-regulated or higher (175):
ACKR3, ACOT13, ACSF2, ADH1C, AIF1, ALDH1A1, ALDH2, ALDH5A1, ALDH7A1, ALDOB, AMACR, AOC1, AQP1, ARMCX1, ARMCX3, ASAH1, ATP9A, BEX1, BNIP3L, BTG1, C1RL, CALCOCO1, CAT, CBLB, CCN3,
CCNG1, CCNG2, CCPG1, CD24, CDC50B, CDH1, CDKN1C, CEBPA, CITED2, CLIC5, CMAHP, COL11A1, CTSA, CTSB, CTSS, CYP4B1, DAB2, DBT, DDX17, DECR1, DEPTOR, DNAJB2, EFNA1, EGFL6, EPB41L4B,
ERBB3, F13A1, FBN2, FCGBP, FGFR2, FOLR1, FOXO3, FOXO4, FTH1, GABARAPL1, GABARAPL2, GABRP, GATM, GLS, GLUL, GOLPH3L, GPR137B, GRAMD2B, GSDMB, GSN, GSTZ1, H2AC6, H2BC5, HBP1, HLA-DQA1,
HMOX1, IDH1, IDS, IL1R1, ITM2C, KCNMA1, KDM3A, KLF5, KLHL24, KLHL9, KRT14, KRT7, LAMP2, LCN2, MAF, MAOA, MFAP5, MINDY1, MME, MTSS1, MVP, MXI1, N4BP2L2, NCF2, NMRK1,
NPC2, NRIP1, NUPR1, ORAI3, PAN2, PBLD, PBXIP1, PDCD4, PDZK1IP1, PHF20, PHYH, PIK3IP1, PIK3R1, PIK3R3, PINK1, PLEKHA5, PLPP3, PROM1, PROS1, PRR15L, PSAP, QPRT, RAB29, RAB31, RAB9A,
RARRES1, RB1CC1, REG1A, RHOQ, RNF128, RPS4Y1, RRAGC, RRAGD, SAT1, SCPEP1, SELENBP1, SELENOP, SEPHS2, SESN1, SH3BGRL, SKAP2, SLC15A2, SLC34A2, SLC44A4, SLC4A4, SLPI, SNX2, SOX4, SPINK1, ST6GALNAC2,
STXBP1, SULT1A1, TCFL5, TMT1A, TOX, TPP1, TRIM2, TSC22D3, TSPAN1, TSPAN31, TTC3, TTC39A, TXNIP, UCP2, VTCN1, VWA5A, WBP1L, WDR45, WDTC1, YPEL5, ZBTB10, ZKSCAN1, ZNF185, ZNF652, ZNF91

Down-regulated or lower (153):
UBE2C, MTCL1, KIF18B, PNP, FOSL1, GINS2, CDK1, UBE2S, NELL2, IER3, SNRPD1, ASF1B, BOP1, NPM3, CA12, BYSL, RRM2, SNRPB, NOP16, ZWINT, CDC25A, CCNA2, FEN1, OIP5, HPRT1,
DBF4, POLD2, TIPIN, AMD1, LEF1, PYCR1, RRS1, BIRC5, CENPU, MRTO4, NME1, IARS1, NDC1, DLGAP5, CD320, SHCBP1, MAD2L1, DPH2, YRDC, POLE2, LTF, MAK16, SPC25, IFRD2, PTGS2,
DKC1, TPX2, CHEK2, TIAM1, TMEM158, INPP1, SRSF7, CTPS1, HSPA8, RRP15, CYCS, GINS1, MCM6, CCDC86, ASPM, ABCE1, ADORA2B, MYC, UCK2, MKI67, MCM2, MCM10, COCH, TYMS, PHLDA1,
CDKN2A, ITGB5, POLR1G, PLK1, TGFBR2, DUSP6, ODC1, TOP2A, P2RX5, VRK1, PFAS, SKP2, HSPD1, DTL, ATAD2, SEH1L, EIF4EBP1, FABP5, PCLAF, GAL, PBK, PHLDA2, CDC6, NOLC1, EREG,
TACC3, SRM, PRC1, CENPA, RANBP1, NCAPG, PRMT1, MYBL2, C1QBP, AURKA, KIF20A, MCM7, DONSON, EEF1E1, PAICS, CIT, DDX21, LOXL1, LMNB2, CCND1, RAD51, CHEK1, CDC20, CDKN3, DDX39A,
STEAP1, PPAT, TMPO, CSE1L, TRIP13, PUS7, ENO1, PCNA, EIF2S1, ECT2, FAM216A, TSR1, WDR12, PDSS1, MCM4, EXO1, ELOVL6, FASN, DKK1, CDC45, MCM5, SLC7A1, RFC3, CKS1B, ANP32E,
YKT6, NOP56, MCM3
